Organism: Homo sapiens
Source: Harmonizome dataset LINCS L1000 CMAP Signatures of Differentially Expressed Genes for Small Molecules
Set type: small molecule perturbation
Association: gene-small molecule associations by differential expression of gene following small molecule perturbation
Measurement: gene expression by L1000 assay

Increased expression (22):
- ALDH1A1 (aldehyde dehydrogenase 1 family member A1)
- TNFSF10 (TNF superfamily member 10)
- CXCL11 (C-X-C motif chemokine ligand 11)
- CXCL10 (C-X-C motif chemokine ligand 10)
- GJA1 (gap junction protein alpha 1)
- KLF4 (KLF transcription factor 4)
- CD40 (CD40 molecule)
- NES (nestin)
- IDO1 (indoleamine 2,3-dioxygenase 1)
- NXN (nucleoredoxin)
- CCR2 (C-C motif chemokine receptor 2)
- MMP10 (matrix metallopeptidase 10)
- EGR2 (early growth response 2)
- TGM2 (transglutaminase 2)
- CXCL13 (C-X-C motif chemokine ligand 13)
- ME1 (malic enzyme 1)
- MKNK1 (MAPK interacting serine/threonine kinase 1)
- HPGD (15-hydroxyprostaglandin dehydrogenase)
- SELENOP (selenoprotein P)
- CXCL9 (C-X-C motif chemokine ligand 9)
- NLRP2 (NLR family pyrin domain containing 2)
- TUBB2A (tubulin beta 2A class IIa)

Decreased expression (14):
CSRP1, CYBA, NGRN, ZBTB16, CRISP3, 1060P11.3, MT1X, SRPX, MT1HL1, MT1F, STC1, G3BP1, MFAP3L, RPS11

Gene set: BRD-K17008822_-666_MCF7_6.0_h_10.0_um
